Organism: Rattus norvegicus
Source: Enrichr library DrugMatrix
Set type: genes differentially expressed in rat or human cells and tissues after a compound
Resource: https://ntp.niehs.nih.gov/drugmatrix/

Up-regulated or higher (292):
Abcf1, Abra, Acaa2, Acadvl, Acox1, Acsl1, Acta2, Actn2, Adamts1, Adamts9, Adprhl1, Akap12, Alas1, Alpk3, Anapc5, Anxa5, Apoe, Aqp7, Araf, Arhgap44, Atf3, Atp2b1, Atp5f1d, Atp5mf, Atp5pb,
Bag3, Bmpr2, Bpnt1, Btf3, Btg2, Bzw1, C10h17orf58, C17h6orf62-ps1, C19h1orf198, C1h11orf58, C1qb, C1qbp, C1s, Cacna2d1, Canx, Capg, Casq2, Ccdc80, Ccl2, Ccn2, Cd36, Cd63, Cdc42, Cdc50a, Cdkn1a,
Cebpd, Cidea, Clp1, Clu, Col6a1, Cops9, Coq3, Cox18, Cox6a2, Cox8b, Cpd, Cpne3, Cpt1b, Crat, Cryab, Crym, Csrp3, Cxcl1, Dcn, Ddc, Ddi2, Ddx6, Decr1, Dlat, Dlc1,
Dot1l, Dsp, Dstn, Dusp3, Egln1, Ehd4, Eif2s2, Eif3g, Eif4ebp1, Eif5, Eif5b-ps1, Eln, Emc3, Enc1, Entrep1, Ephx1, Etf1, Fads3, Fam107a, Fam162a, Fgl2, Fhl1, Fth1, Fundc1, Fyttd1,
Gadd45a, Gda, Get4, Gfpt2, Gipc2, Gja1, Gpc1, Gpihbp1, Gpm6a, Gsta3, Gstp1, Habp4, Hadhb, Hipk1, Hmgn1, Hmox1, Hprt1, Hspa5, Hspb8, Idh3g, Ifngr1, Ifrd1, Ift43, Igfbp3, Immt,
Itm2c, Ivd, Ivns1abp, Jtb, Kat2b, Kdelr2, Khdc4, Lamtor2, Laptm4b, Ldhb, Lmcd1, Lmod2, LOC494529, LOC685548, Lrg1, Lrpprc, Lrrfip1, Lrrfip2, Ltap1, Lyve1, Man1c1, Marchf6, Mast4, Mcl1, Mdh2,
Mfn2, Mgmt, Mgp, Mmp2, Mtus1, Mybpc3, Myl3, Mylk3, Ndufa5, Ndufb7, Ndufb8, Ndufs7, Nedd4, Nek7, Nek9, Nexn, Nf1, Nfe2l1, Nisch, Nme2, Nnt, Nomo1, Npm1, Nrbp2, Obscn,
Optn, P2rx5, Pdia3, Pdk4, Pdlim1, Pdlim3, Pecr, Penk, Pfdn5, Pfkm, Pgk1, Phlda1, Phlda3, Pkp2, Plaat3, Pln, Plpp3, Pnpla2, Pnrc1, Pole4, Popdc2, Ppfibp1, Ppif, Ppp1cc, Prdx1,
Psma2, Psma6, Psmc1, Psmc5, Psmd11, Psme1, Pts, Qki, Rack1, Rbpms, Resf1, Retreg1, RGD1561181, RGD1564906, Rheb, Rpl10a, Rpl12, Rpl21, Rpl23, Rpl32, Rps17, Rps19, Rps20, Rps3a, Rps6,
Rps8, Rrad, Rraga, Rsl1d1, Rtn4, Scn1b, Serf2, Serping1, Sertad1, Sesn1, Sgcb, Slain2, Slc16a1, Slc25a3, Slc25a30, Slc25a36, Slc4a1ap, Smad5, Sod1, Son, Spcs3, Spop, Spsb1, Sptbn1, Srsf11,
Srsf5, Stat3, Stt3b, Stx4, Suclg1, Sult1a1, Tceal9, Tgm2, Tgoln2, Thada, Tln1, Tmed2, Tmem252, Tmem82, Tnfrsf12a, Tnfsf12, Tnni3, Tnnt2, Tob2, Tpd52l1, Tpt1, Trap1, Trib1, Trim63, Trim72,
Tsc22d1, Tspan12, Tubb4b, Txndc12, Ube2b, Ube2g2, Ubqln4, Ugp2, Uqcrc2, Use1, Usp14, Vegfa, Vim, Vps29, Xirp1, Ybx1, Zfp36

Down-regulated or lower (307):
Acadm, Acads, Acat1, Acss2, Acta1, Acy1, Adam15, Adora3, Adsl, Afg3l2, Akr1a1, Akt1, Akt2, Alas2, Aldh6a1, Alkbh3, Amfr, Amhr2, Ankrd10, Apoo, Arl6ip5, Arl8b, Armc10, Atp1b1, Atp5f1a,
Atp5f1c, Atp5mc1, Atp5mc3, Atp6v0b, Atp6v1c1, Babam2, Banf1, Bckdhb, Bckdk, Bola3, Bpgm, Bri3, Bsg, Bzw2, C13h1orf115, C20h6orf136, Calm3, Capn15, Card19, Casq1, Cav1, Cavin3, Ccl5, Cd48, Cd74,
Cdc45, Cdc5l, Cdkn2c, Chst10, Cisd1, Ckm, Clcn1, Col4a1, Cope, Copz1, Coq10a, Cox10, Cox7a2l, Cox7b, Cs, Csde1, Ctbp1, Ctdsp1, Cxxc5, Cycs, Dcxr, Ddit4l, Ddx27, Dhrs11, Dhrs7c,
Dmrt2, Dnpep, Dram2, Dusp2, Dusp7, Echs1, Eef1b2, Eef2, Ehd1, Ehd2, Etfb, Fabp4, Fam89b, Fh, Fhl2, Fkbp1a, Fos, Fxyd2, G0s2, Gga3, Glod5, Gpcpd1, Gpx3, Gsta2, Gtf2h5,
Hao2, Hcfc1r1, Hhatl, Hibadh, Hk1, Hmga2, Hopx, Hspa8, Hspb6, Hspb7, Hspe1, Ibsp, Id1, Id3, Igfbp5, Igfbp6, Inha, Inpp5a, Inpp5f, Iqsec2, Irf7, Irf9, Isg20l1, Itgb1bp2, Jup,
Kcna2, Kgd4, Khk, Klf4, Krcc1, Lamb1, Larp4b, Ldb3, Ldha, Ldhal1, Lgals1, LOC100125365, LOC100910973, Ltbp4, Luc7l2, Lynx1, Lyz2, Lzts2, Macrod1, Maf1, Mavs, Mcee, Mgat3, Micos10, Mif,
Mlip, Mmp15, Mpc1, Mrpl16, Mrpl41, Mrps25, Mrps35, Mrps9, Mtx2, Myadm, Napa, Ndrg4, Ndufa10l1, Ndufb10, Ndufb5, Ndufv2, Neurl2, Ngdn, Nipsnap1, Nlgn2, Nptxr, Nr0b2, Nrep, Nudt4, Otud4,
Oxa1l, Pabir1, Pacc1, Papss1, Park7, Pcbp1, Pccb, Pck1, Pcsk6, Pcsk7, Perp, Pfdn1, Phb2, Phospho1, Phpt1, Pkdcc, Pklr, Plac8, Plcg1, Plec, Plpp7, Plxnd1, Pmm2, Podxl, Pofut2,
Ppp1r18, Ppp1r3c, Ppp1r9b, Ppp2ca, Prc1, Prp2, Prph, Psmb3, Psmb7, Ptpn11, Puf60, Pum2, Pxdn, Pyroxd2, Rab11fip5, Rab3a, Rai14, Ran, Rangrf, Rapgef5, Rbbp7, Rbis, Rere, Rhoa, Rhoc,
Rhot1, Rnf10, Rnf7, Rnpep, Rock2, Rpl29, Rpl39, Rpsa, Rsad2, RT1-Da, RT1-DMb, Rtl8a, Rtn2, Rxrg, S100a9, Samm50, Sdcbp, Sdhb, Selenop, Sf3b2, Sh3bgr, Sike1, Slc2a4, Slc3a1, Slc6a8,
Slco2b1, Slpi, Smap2, Smpd1, Snrnp27, Snrpb, Snx3, Sorbs1, Sox18, Sparc, Sparcl1, Spink8, Src, Stmn1, Sub1, Sypl1, Taf4, Tagln2, Tcea3, Tfrc, Timm10, Timm13, Timm17a, Tjp1, Tmcc2,
Tmem126a, Tmem134, Tmem147, Tmem14c, Tmem204, Tmem256, Tmem38a, Tmem41a, Tmem50b, Tmpo, Tomm22, Top1, Tpm1, Tsen34, Tspan3, Ttc13, Tubb5, Tyrobp, Ube2l3, Uqcrh, Urm1, Usp5, Vdac2, Vdac3, Wdr83os,
Ybx3, Ypel3, Ywhah, Zfand6, Zfp330, Zfp36l1, Zfx

Gene set: Mitoxantrone-2 mg/kg in Saline-Rat-Heart-5d
